Organism: Rattus norvegicus
Source: Enrichr library DrugMatrix
Set type: genes differentially expressed in rat or human cells and tissues after a compound
Resource: https://ntp.niehs.nih.gov/drugmatrix/

Up-regulated or higher (308):
Ndufs7, Mrpl30, Vrk3, Cox5a, Cops9, Tmem53, Plekhb1, Ccs, Pxmp2, Mrps23, Rps17, Tst, Psmb3, Alb, Snw1, Mrps27, Gdf15, Eef1b2, Nme2, Macrod1, Bsg, Atp5mf, Stmp1, Psmb10, Adh1c,
Rps10, Raly, Dctpp1, Spp2, Cyp3a9, Ctsl, Ppie, Cyp3a23-3a1, Cox14, Tmem218, Hp, Depp1, SULT1C1, Dpys, Ca3, Nme1, Glyatl2, Prdx1, Uqcrh, Mrpl18, Clu, Gstm1, Gsta3, Ran, Pgrmc1, Wfdc2,
Decr1, Sult1e1, Cldn3, Araf, Tmt1a, Gch1, Alad, Mrps28, Selenoh, Guk1, Tbce, Ubxn6, Nme3, Hspe1, Mpst, Cpt1a, Papss2, Selenbp1, Dhrs3, Pbld1, Mecp2, Sds, Rps5, Gnmt, Lgals8,
Alkbh3, Abtb1, Exosc5, Cela1, Psme2, Atp5po, Kmt2b, Mrpl9, Timm21, Tmem147, Acadl, Mterf4, C18h18orf32, Rack1, Rbp1, Esd, Pon1, Commd6, Rps3a, Rnd2, Zfyve21, Rpl10, Apoa1, Pebp1, Rps15,
Sult2a1, Ephx2, Acox2, Hsd17b10, Arg1, Mrpl28, Bud31, Babam2, Pold4, Pccb, Cyp2e1, Ankrd46, Nsmce2, Rab17, Rpsa, Ces1c, Eef2, Hadhb, Mgst1, Fmo1, Apoc1, Gstt3, Atp6v1f, Aif1, Hacl1,
Map2k5, Emc3, C9, Dnpep, Fbxo9, Cox7b, Rpl32, Ca5a, Ugp2, Ebpl, Acy1, Prph, C4bpb, Sod1, Adi1, Fth1, Mrpl46, Pacc1, Orm1, Adhfe1, Mmp14, Apoa2, Cbs, Plaat3, Hikeshi,
Nop10, Txn1, Anapc11, Pdcd2, Adh4, Cpq, Coq3, Ahcy, Atp5pb, Tmem205, Atp5mc1, Akr7a3, Grpel1, Ephx1, Rida, Tmem14c, Isca2, Enpp2, Rexo2, Acaa2, Rnaset2, Atp5f1c, Rps11, Phpt1, Snrnp27,
Rpl10a, Pigu, Cbr4, Gsta2, Mrpl16, Mrpl41, Rnf130, Selenow, Cox19, Dus1l, Cyp2a2, Psmd4, C5h1orf50, Mrps35, Qsox1, Mrps24, Nr0b2, Sdf4, Pnpla2, Cstb, Dcxr, Nqo1, Slc22a18, Cyp51, Pdia3,
Aox1, Hprt1, Psmc1, Lage3, Pop5, Apoe, Rab5if, Pfdn5, Rcl1, Hsd17b2, Pgam1, Pgk1, Cyp3a18, Isoc2b, Slc38a3, Ugt2b15, Naxd, Retreg1, Hoga1, Ei24, Clta, Retsat, Akr1a1, Cyp8b1, Arpin,
Creg1, Cox7a2l, Ttn, Plpbp, Ciao2a, RGD1561181, Cops4, Rps8, Rpl29, Rpl35a, Mrps16, Xylb, Fmo5, Mif, Gjb1, Psmb7, Timm10, Eci3, Bri3, Cd14, Gchfr, Fkbp11, Upb1, Ehhadh, Glrx3,
Inmt, Stmn1, Ssna1, UGT1A6, Hsd3b7, Cdo1, Psmb4, Nit1, Cd302, Abat, Iah1, Napa, Csgalnact2, Tpt1, Ugdh, Pdcd6ip, Psma2, Azgp1, Acads, Paics, Ndufaf8, Ang, Selenof, Mrpl21, RGD1564906,
Reep6, Cyp1a2, Ldhd, Crym, Ndufb5, Mrpl14, Ak3, Cyb5a, Timm17b, Nlrp6, Cyp2c6, Mrps7, Mrpl27, Amacr, Prdx2, Sdf2l1, Slc22a1, Cnn3, Psme1, Ces1e, Fbp1, Galm, Sigmar1, Swi5, Psma6,
Gtf2h5, Mcee, Mrps33, Uxt, Lyplal1, LOC679725, Nubp1

Down-regulated or lower (292):
A2m, Abcb11, Abcc2, Abhd8, Abi1, Acad8, Acadm, Acadvl, Acly, Acsl3, Acsl4, Acta2, Adora3, Akap4, Akr1c14, Akr1d1, Alcam, Aldh3a2, Amfr, Ammecr1l, Ankrd13c, Apcs, Apoa5, Arap1, Arf4,
Asic3, Aspg, Tat, Atp1b1, Atp5f1a, Atp5mc3, Atp6ap2, Avpr1a, Baat, Bkgd, Btf3, Bzw1, C13h1orf115, C17h6orf62-ps1, C1qa, C3, C5h1orf210, C5l1, Canx, Carhsp1, Ccdc47, Ccl6, Cdc50a, Cdh17, Cdv3l1,
Cebpa, Cept1, Chka, Cib1, Cisd1, Clk4, Clp1, Clpx, Col18a1, Col4a1, Comt, Copa, Cp, Cpb2, Creld2, Crot, Cth, Ctsc, Cul3, Cycs, Cyp2c11, Cyp2c22, Dab2ip, Dapk1, Ddc,
Dgat2, Dhtkd1, Dio1, Dlat, Dnajc15, Dpyd, Dstn, Dusp11, Ece1, Eif5, Eif5b-ps1, Emc2, Enpep, F10, Faap24, Fabp7, Fam98a, Fasn, Fbxo7, Fcna, Fetub, Fgf9, Fndc3a, G0s2, G6pc1,
Gbe1, Gc, Gck, Gclc, Gclm, Gda, Gdi2, Ghdc, Gk, Glod5, Glul, Gnpnat1, Grhpr, Hadh, Hao2, Havcr1, Hnrnpk, Hnrnpm, Hrg, Hspa5, Hspa8, Hspb8, Hypk, Icam1, Id2,
Insig2, Itih4, Itpa, Kcna2, Kctd6, Kdelr2, Khk, Pnp, Kynu, Ldha, Ldhal1, LOC100125365, LOC302085, LOC685548, Lrp1, Lrp11, Macroh2a1, Mal2, Manf, Mat1a, Mbl1, Mdh2, Me1, Mgat4b, Mogs,
Mpc1, Mpnd, Mrfap1, Mrpl15, Mrpl32, Mrps5, Msmo1, Mst1, Mtarc2, Mtor, Myh9, Nap1l4, Ndufa5, Nfe2l2, Notch2, Nptxr, Nr1h4, Nrep, Nsdhl, Nupr1, Os9, P4hb, Pah, Pcbp1, Pck1,
Pdia4, Pdia5, Pdlim1, Pecr, Pemt, Pgap6, Phb2, Pigr, Pitpnb, Pklr, Plg, Pmpca, Pmvk, Pnrc1, Popdc2, Ppp1r3c, Prdx4, Prelid1, Prkd3, Prodh2, Psma4, Rbis, RGD1309362, RGD1563521, RGD1565157,
Rnase4, Rnf10, Rnf139, Rpl12, Rpl23, Rpl39, Rpl6, Rps20, Rps6, Rraga, Rtcb, Samm50, Sar1b, Sars1, Sc5d, Scp2, Sec11c, Sec22b, Sec23b, Selenop, Sephs2, Serp1, Serpina10, Serpina3c, Serpina3m,
Serpina3n, Serpind1, Serpini2, Shmt2, Slc16a1, Slc25a25, Slc2a2, Slc34a2, Slc38a2, Slc40a1, Slco2b1, Smad5, Smim14, Smpd1, Sparc, Spcs3, Sptbn1, Srd5a1, Ssr2, Ssr3, St3gal6, Stac3, Stat3, Stbd1, Stt3b,
Sub1, Suclg1, Sult1a1, Sumo3, Tacr1, Tagln2, Tarbp2, Tars1, Tcp1, Tent2, Tfrc, Tgoln2, Thada, Timm23, Tln2, Tm9sf2, Tmcc2, Tmed10, Tmed2, Tmed7, Tmed9, Tprg1l, Tram1, Trappc13, Tsc22d1,
Tsku, Tspan12, Ttc13, Tuba1b, Tubb4b, Txnip, Uba2, Ubl3, Ubqln1, Urah, Uso1, Usp3, Usp38, Vegfa, Zc3h15-ps3, Zfand6, Zfp36l1

Gene set: Thalidomide-113 mg/kg in CMC-Rat-Liver-1d
